Genes Up-Regulated In HD Grade 2 Markers In Human Caudate Nucleus (HG-U133B) GSE3790
Homo sapiens, Enrichr library HDSigDB Human 2021

Study: GSE3790
Set type: gene signatures collected for Huntington's disease research
Resource: https://www.hdinhd.org/

Genes (395):
EFHB, RFX4, HEPACAM, ZBTB41, LRP2, MS4A7, ZMAT1, ZNF326, CAMTA1, BOC, FDFT1, AMER2, MAST4, DTNA, FNBP1, TRIM47, LRATD2, KAT6A, LPAR3, SPTBN1, GPSM2, CLMN, NPL, MALAT1, MKLN1,
RASSF4, PRKG1, BDH2, RBM6, PLEKHH1, FAM181B, PSD2, OGFRL1, ADCYAP1R1, ABI3BP, KCTD15, LIFR, DOCK7, TMEM170A, ARRDC4, CREBRF, RTKN, SPATA18, TJP2, TEAD1, CADM1, NPAS3, PAPLN, SLC38A2, GABRG1,
REEP3, DLL1, PRKAR2A, KRABD5, ZNF521, TCF4, LEPROT, NEO1, TGFB2, SLCO3A1, NUDT16, OSBPL11, ANTXR1, SNRPN, COTL1, CORO1C, CFAP52, PEX5L, EHF, IFNGR1, NAMPT, KMT2E, LARP7, ELL2, RGMA,
SGMS2, GOLIM4, NFIC, POGK, CHST5, PHACTR3, ARHGEF26, FKBP5, CFAP100, SPART, GASK1B, TGFBR3, DST, LLGL1, USP53, GFAP, MAP4K4, USP34, ARRDC2, GLIS2, LRP10, CHST6, CFAP126, RUFY3, SLAIN1,
SYNPO2, MTUS1, GBP3, PMP2, SFRP2, FAM124A, PTPN13, CHPT1, IL6R, CP, GPRC5B, CCNT1, AKAP10, SLC40A1, CNIH4, SMAD9, ERBIN, CGNL1, MEGF10, ANKRD44, DLG1, PHYKPL, NFIA, WASF2, NASP,
DIP2B, DCLK1, ARHGAP21, BBX, PPARA, CERS1, DDR2, ACSS3, PCGF5, MSI2, GALNT15, PPP4R2, SLC24A4, CFAP70, SALL1, PTPN14, ITPRIPL2, RNF182, YAP1, RBBP4, LATS2, SHC4, WLS, FAHD2A, BCL2L11,
CRISPLD1, MGST1, TGFBR1, KLHL5, ITPKB, FIBIN, CPM, CDK13, DOCK4, FAM107B, SLC18B1, KIF5B, CNTN2, RBM17, WDR11, TRIM13, ENTPD2, CLDN11, MTURN, CDK19, DYNLRB2, MIR100HG, CREB5, ARMC3, ANLN,
SLC44A2, NFIX, KCNMB4, FAHD2B, ANTXR2, HPS3, MCC, PALM2AKAP2, BOK, ZC3HAV1, SLC47A2, SLC7A2, SLC41A1, BANP, RNF19A, ZEB2, SLC39A11, CRTAP, KLF6, DOCK9, STON2, HIPK2, MAML2, HES6, MAP3K8,
GLIS3, DRC11, NPHP3, MYLK, PRRX1, TRA2A, HSPB8, AP1S2, RNF135, DTX3L, GNB4, B3GNT5, AFDN, CSPP1, MRO, PLD1, ZNF652, RAB23, IL17RB, IKZF2, SOWAHC, QSER1, HSPD1, CAPS2, CIMAP1B,
SMAD1, ELOVL7, GRAMD2B, USP40, PRDM16, DIPK2A, SYTL4, PDK4, GAREM1, SPX, ITGB8, CDK5RAP2, CFAP43, CMTM6, PSAT1, ARL6IP6, CD36, ARRDC3, MSRB3, ZBTB20, TP53INP1, PIRT, POGLUT3, DOCK5, HNRNPA2B1,
SLC14A1, PPM1K, CYP2U1, CD109, SAV1, SLC25A18, SLC16A9, USP54, AIDA, ERBB3, DNALI1, SMAD5, MOBP, ANKRD10, FOXN2, GKAP1, NEBL, TMCC3, NAV1, FAM81B, FMNL2, RBMS3, NFIB, MASP1, TLR4,
GBP2, BMPR1B, ZIC2, OMA1, NEAT1, MDM4, SOCS3, RFFL, IRF2BP2, SNURF, ACER3, S1PR3, GJC1, SEMA6A, VANGL2, ENAH, B3GAT2, CFLAR, SCAF11, TOGARAM2, ETS1, PLXDC2, C1QC, ANO6, TMTC4,
TIMP2, MOB1B, PLEKHA7, DYNC1LI2, TRIM59, DAAM1, KRCC1, MAP3K20, BCL6, ZC3H12C, ARHGAP5, ARHGAP18, RHOBTB3, HIP1, TEKT1, LPCAT2, RASSF8, TRPS1, EMX2OS, UHRF1, CLIC6, GBP1, RFTN2, BMP2K, KMT2C,
LIX1, KLHL24, DCAF12, UBE2D3, KANSL1, F11R, QKI, LDLRAD3, ARHGAP42, BTBD7, KIF1B, CYBRD1, SSPN, CAB39L, FRMD6, AQP4, TRMT13, PAX6, SQSTM1, TMTC2, IL17RD, CRB1, ASXL1, OSMR, HNRNPU,
DNAH5, SNORC, NADK2, ZNF638, POU3F2, LCOR, LPP, ITPRID2, MTMR10, TRIM56, TWSG1, MYLK3, RELL1, TMED10, SOX2, GNA13, DNER, CFAP300, NLN, NHSL1, PTAR1, DNAI4, IGDCC4, SLC47A1, CXXC5,
COL27A1, FIGN, KAT2B, PREX1, ARRB1, SLC44A1, FAM167A, MAN2A1, MBNL1, PHACTR2, PHYHD1, VSIR, IRAG1, MINDY1, MAFK, SLC25A13, INO80D, ANKRD40, GAB1, HHATL
